# BRD-K92428232_GSK-461364_HEPG2_24_h_3.33_um

Organism: Homo sapiens
Source: Harmonizome dataset LINCS L1000 CMAP Signatures of Differentially Expressed Genes for Small Molecules
Set type: small molecule perturbation
Association: gene-small molecule associations by differential expression of gene following small molecule perturbation
Measurement: gene expression by L1000 assay

Increased expression (62):
- 1060P11.3
- ABCC4 (ATP binding cassette subfamily C member 4 (PEL blood group))
- ACLY (ATP citrate lyase)
- AKR1B1 (aldo-keto reductase family 1 member B)
- ALDOA (aldolase, fructose-bisphosphate A)
- ALDOC (aldolase, fructose-bisphosphate C)
- AURKA (aurora kinase A)
- BAG3 (BAG cochaperone 3)
- BEX1 (brain expressed X-linked 1)
- CENPE (centromere protein E)
- CRYBG1 (crystallin beta-gamma domain containing 1)
- DCLK1 (doublecortin like kinase 1)
- EBP (EBP cholestenol delta-isomerase)
- EED (embryonic ectoderm development)
- FADS1 (fatty acid desaturase 1)
- FAM50A (family with sequence similarity 50 member A)
- FDFT1 (farnesyl-diphosphate farnesyltransferase 1)
- FDPS (farnesyl diphosphate synthase)
- GPER1 (G protein-coupled estrogen receptor 1)
- GPRC5B (G protein-coupled receptor class C group 5 member B)
- HDAC6 (histone deacetylase 6)
- HMGCS1 (3-hydroxy-3-methylglutaryl-CoA synthase 1)
- HOXC10 (homeobox C10)
- HSPB8 (heat shock protein family B (small) member 8)
- IDI1 (isopentenyl-diphosphate delta isomerase 1)
- KCNJ16 (potassium inwardly rectifying channel subfamily J member 16)
- KCNN2 (potassium calcium-activated channel subfamily N member 2)
- LSS (lanosterol synthase)
- MAOB (monoamine oxidase B)
- MGLL (monoglyceride lipase)
- MSMO1 (methylsterol monooxygenase 1)
- MSN (moesin)
- MT1E (metallothionein 1E)
- MT1F (metallothionein 1F)
- MT1G (metallothionein 1G)
- MT1H (metallothionein 1H)
- MT1HL1 (metallothionein 1H like 1)
- MT1M (metallothionein 1M)
- MT1X (metallothionein 1X)
- MT2A (metallothionein 2A)
- MXRA7 (matrix remodeling associated 7)
- OXSR1 (oxidative stress responsive kinase 1)
- PFKP (phosphofructokinase, platelet)
- PRKCH (protein kinase C eta)
- PRPF3 (pre-mRNA processing factor 3)
- PRPF6 (pre-mRNA processing factor 6)
- PXDN (peroxidasin)
- QPRT (quinolinate phosphoribosyltransferase)
- RUNX3 (RUNX family transcription factor 3)
- SCD (stearoyl-CoA desaturase)
- SCG5 (secretogranin V)
- SERPINB2 (serpin family B member 2)
- SLC2A5 (solute carrier family 2 member 5)
- SLC39A8 (solute carrier family 39 member 8)
- SLC4A4 (solute carrier family 4 member 4)
- SQLE (squalene epoxidase)
- SULT1C2 (sulfotransferase family 1C member 2)
- TMEM97 (transmembrane protein 97)
- TRIP6 (thyroid hormone receptor interactor 6)
- TSPYL5 (TSPY like 5)
- XYLT1 (xylosyltransferase 1)
- YTHDF1 (YTH N6-methyladenosine RNA binding protein F1)

Decreased expression (74):
- RRM2 (ribonucleotide reductase regulatory subunit M2)
- COPA (coat protein complex I subunit alpha)
- S100A9 (S100 calcium binding protein A9)
- BCL11A (BCL11 transcription factor A)
- LUM (lumican)
- CD1E (CD1e molecule)
- IGKC (immunoglobulin kappa constant)
- THBS2 (thrombospondin 2)
- TMED10 (transmembrane p24 trafficking protein 10)
- WWTR1 (WW domain containing transcription regulator 1)
- ROBO1 (roundabout guidance receptor 1)
- CDCA4 (cell division cycle associated 4)
- CXCL10 (C-X-C motif chemokine ligand 10)
- LXN (latexin)
- PCLAF (PCNA clamp associated factor)
- MGP (matrix Gla protein)
- LYZ (lysozyme)
- XIST (X inactive specific transcript)
- ETS1 (ETS proto-oncogene 1, transcription factor)
- CRIP1 (cysteine rich protein 1)
- CHPT1 (choline phosphotransferase 1)
- FBN1 (fibrillin 1)
- RARRES1 (retinoic acid receptor responder 1)
- HBB (hemoglobin subunit beta)
- SPTAN1 (spectrin alpha, non-erythrocytic 1)
- UBE2C (ubiquitin conjugating enzyme E2 C)
- CD52 (CD52 molecule)
- IGHM (immunoglobulin heavy constant mu)
- CFD (complement factor D)
- LTB (lymphotoxin beta)
- ATP1B1 (ATPase Na+/K+ transporting subunit beta 1)
- PPIC (peptidylprolyl isomerase C)
- SPTSSA (serine palmitoyltransferase small subunit A)
- WDR7 (WD repeat domain 7)
- ANK3 (ankyrin 3)
- SERPINB5 (serpin family B member 5)
- MYCBP (MYC binding protein)
- SHB (SH2 domain containing adaptor protein B)
- SLC5A6 (solute carrier family 5 member 6)
- RGCC (regulator of cell cycle)
- KRT23 (keratin 23)
- CD200 (CD200 molecule)
- TOP2A (DNA topoisomerase II alpha)
- JAG1 (jagged canonical Notch ligand 1)
- HOXA5 (homeobox A5)
- ASPN (asporin)
- SDC2 (syndecan 2)
- SELENOP (selenoprotein P)
- SOX9 (SRY-box transcription factor 9)
- SULF1 (sulfatase 1)
- PCNA (proliferating cell nuclear antigen)
- COL15A1 (collagen type XV alpha 1 chain)
- CD1A (CD1a molecule)
- PLPP3 (phospholipid phosphatase 3)
- EFEMP1 (EGF-like fibulin extracellular matrix protein 1)
- SERPINF1 (serpin family F member 1)
- TMPO (thymopoietin)
- SINHCAF (SIN3-HDAC complex associated factor)
- ADH1B (alcohol dehydrogenase 1B (class I), beta polypeptide)
- MMP12 (matrix metallopeptidase 12)
- SLC26A2 (solute carrier family 26 member 2)
- H2AX (H2A.X variant histone)
- PACSIN3 (protein kinase C and casein kinase substrate in neurons 3)
- IL1R1 (interleukin 1 receptor type 1)
- IER3 (immediate early response 3)
- NR1H2 (nuclear receptor subfamily 1 group H member 2)
- CDK1 (cyclin dependent kinase 1)
- LMO4 (LIM domain only 4)
- GPX2 (glutathione peroxidase 2)
- H4C3 (H4 clustered histone 3)
- KLF4 (KLF transcription factor 4)
- MXRA5 (matrix remodeling associated 5)
- MYBPC1 (myosin binding protein C1)
- COL5A2 (collagen type V alpha 2 chain)
